# KRAS

Organism: Homo sapiens
Source: Harmonizome dataset LINCS L1000 CMAP CRISPR Knockout Consensus Signatures
Set type: gene perturbation
Association: gene-gene associations by differential expression of gene A following perturbation of gene B
Measurement: gene expression by L1000 assay

Kirsten rat sarcoma viral oncogene homolog. This gene, a Kirsten ras oncogene homolog from the mammalian ras gene family, encodes a protein that is a member of the small GTPase superfamily. A single amino acid substitution is responsible for an activating mutation. The transforming protein that results is implicated in various malignancies, including lung adenocarcinoma, mucinous adenoma, ductal carcinoma of the pancreas and colorectal carcinoma. Alternative splicing leads to variants encoding two isoforms that differ in the C-terminal region. [provided by RefSeq, Jul 2008] (NCBI Entrez Gene Database, 3845)

Increased expression (249):
XIC, SLC38A1, MAP7, STK10, KRT14, GNAS, HSPB8, APOD, PERP, COL9A3, QPCT, CHAC1, SNAP25, AZGP1, AQP3, KANK1, HMOX1, AMOTL2, HSPA1A, CRYAB, KCNJ16, LAMB1, PIEZO1, KRT7, CIAO3,
REEP1, PCDH9, TFPI2, S100P, POU2AF1, INAVA, ANKRD11, TAP1, L1CAM, MGLL, ASS1, SCUBE2, TES, NRCAM, FGFR3, MICAL1, PXDN, UGT8, RABEP2, DIPK1A, PTK2B, EGFL6, OSBPL10, EPS8L2, PXDC1,
TCIRG1, DKFZP586I1420, HOMER3, CLCN7, BRD4, SLC1A1, PPFIBP2, PPARG, SOX11, ITGA6, CRISPLD2, PILRB, IFI6, GPR17, ASNS, PLIN2, MET, CLIP2, SEMA5A, RASGRP3, GSDMB, CHGB, MVP, NEAT1, ITIH5,
SWAP70, TRIP6, MX1, HIP1R, COL9A2, PGGHG, DHRS2, JAK1, SLC18A1, CARD10, STK26, RNF128, NUAK1, SAMD4A, RGS5, WDR45, HMGCS2, COL16A1, EIF6, PDZK1, SCGB2A2, CLCN4, ARHGAP45, SERPINI1, NMNAT2,
RFTN1, PEG10, YPEL5, DNAJB2, CD79A, SCGB1D2, IFRD1, TRIM29, CDKN1A, SEMA6A, SMAD7, NPIPB3, KDM5A, ZBTB38, FLRT3, CST1, USP47, DSP, GOLGA8A, MAP3K5, ACAN, NOTCH1, VPS37B, MB, DDX3X,
ECM1, EHD3, ELF4, GAL3ST1, CDC42EP3, TMC6, CCND2, GADD45A, NVL, FILIP1L, SYNM, CLIC3, POU4F1, HSPA6, CHST12, PLAAT3, BAZ2A, ITM2C, PTN, TUBB2B, MID1, ZNF395, XYLT1, CA10, ST6GAL1,
TTC39A, DNAJC6, WARS1, PLXNB2, NKX2-2, LONP1, AP3D1, COL14A1, CHST15, CYB5R2, ALOX5, PIP, GAREM1, COBL, SPATA20, SLC2A6, GPNMB, RRAGA, DEGS1, LIMK2, CACNA1A, STAT1, DCX, PARP12, TRAF5,
SPOCK1, RGS16, TGFB3, AUTS2, MYBL1, FAM110B, DAB2, MYH9, ATP1B3, NUSAP1, PLXND1, ADGRG2, ATF3, NEBL, PIM1, STK32B, TNFRSF10B, ZSWIM8, EPB41L1, ANGPT2, MINK1, SPINT1, INHBA, KLF5, ITSN2,
ZNF91, BCAS1, PAN2, GJA1, KLK5, LCP1, RBCK1, TMCC1, BLNK, STMN2, NEFH, TPSAB1, FN1, MICALL2, PACSIN2, STK38, SLC7A5, PABPC4, CDV3, BMP2, PTP4A3, BRINP1, NCAM1, RHOBTB3, FXYD2,
FBLN2, PKD1P1, ZHX2, SGK1, TAGLN, NBEAL2, NAV2, SYNGR3, ARHGEF7, RND3, CNOT4, CCND3, MFAP3L, TRIB3, RBM34, HSPB1, COL2A1, MAPK8IP3, KMT2B, WASL, SOX10, PLXNB3, ZYX, SMARCA2

Decreased expression (250):
E2F2, RPS4Y1, CDCA4, TFPI, DCXR, PSMB3, TXNDC9, SSBP2, GCA, RPA3, SFRP1, CHEK2, PRPF4, CDC20, GSTO1, PRDX2, PIR, TYRP1, ESR1, IGFBP2, CCNA2, COMMD10, TMEM14A, ECI2, S100A9,
PITX3, WDR7, ALDH1A2, TFF3, PSMD4, COMMD8, PI3, LRRC17, PRDX4, ZDHHC6, AP1S2, DPYD, LY86, TMEM14B, LIPT1, AKR1B10, LSM1, AKR7A2, PLPBP, SACS, ERAP2, CTSH, FXYD3, SERPINF1, RBM3,
BDH2, ARID4A, HPRT1, AKR7A3, IKZF1, ASH2L, ANXA5, TYR, POLB, AK4, CSRP3, PMEL, ENO2, BNIP3, LAPTM4B, RPS5, AKAP7, ITGB3BP, UAP1, PDCD10, DIRAS3, SIVA1, CST3, TREM1, ATP5PD,
ATG5, DCK, MAD2L1, RANBP1, PSMB4, MRPL48, BCL2A1, MT1E, SDHAF3, PRKAR2B, DLK1, BAG2, PPP2R3C, PGC, GUCY2C, ATP5F1C, SELENOP, PSMD10, F2R, LAGE3, SKIC8, RHOA, COPS4, RFK, HLA-F-AS1,
ME2, LYVE1, RNASEH2A, IQGAP2, DYNLT1, POLR3K, IDE, PPA2, ERLIN2, PEX2, ESD, TNFSF10, IER3IP1, CDKN3, CGRRF1, SKP1, TAF12, SELENBP1, ARL3, SPTSSA, PRDX6, EGR3, IKBKE, CAPZB, B3GNT2,
GCK, HAL, ANAPC15, IFT52, ADGRE1, TSPAN6, PAICS, CENPX, SNRPD2, SLC25A15, CPVL, RGS10, DRC9, VRK1, ADAM9, POLE2, NTS, CTSB, ANG, PLAUR, EIF1AY, SAP30, SEC23A, CEL, POLR2G,
BDH1, SLC25A37, B3GNT1, ZNHIT3, TXNL1, KDM5D, HNMT, NDUFAB1, RMI1, NMD3, TDP1, NQO1, GMDS, MYBPC1, PFN2, NDP, GPR65, PSMA5, MOCS2, ZBTB18, MYH10, RFC3, GLRX5, EIF4A3, ARPC5,
CD302, COQ2, IMPA2, NUDT2, CRYL1, MBIP, NAT1, COX7B, GLRX3, ICAM3, RPL36, TSNAX, TFF1, MLPH, CETN2, ELOB, MRPL42, PRKCQ, SLC16A1, HIGD1A, STEAP1, PDSS1, TPGS2, FBXO11, PFDN5,
MS4A6A, BLVRB, CRYZ, XRCC4, DKK1, TMEM126B, NXT1, RPL29, POPDC3, BIRC5, PAQR3, DMAC2L, PSMD11, RSL1D1, MED7, ANXA10, DCTN3, TOB1, BAG4, FECH, ZNF516, JPT2, MRPL17, FMO5, SSR1,
FZD6, GEMIN2, ASCL1, DCPH1, GCH1, RPP30, CASP1, HPF1, COX5B, RALB, MXI1, SLC39A6, HIKESHI, VAPA, JPT1, KDELR3, ZFP36L2, NDC1, CA14, DCUN1D4, SLC25A4, ERO1A, TMEM168, PTPN2, CNTN1

Link: https://ncbi.nlm.nih.gov/gene/3845
